CPC008 A549 6H-ncgc00242340-01-10.0
Homo sapiens, Enrichr library LINCS L1000 Chem Pert

Set type: genes differentially expressed after treatment with a drug or compound
Resource: https://clue.io/

Up-regulated or higher (55):
- ABR (ABR activator of RhoGEF and GTPase)
- ADH5 (alcohol dehydrogenase 5 (class III), chi polypeptide)
- ADRA1A (adrenoceptor alpha 1A)
- ALDH3A2 (aldehyde dehydrogenase 3 family member A2)
- AP1M2 (adaptor related protein complex 1 subunit mu 2)
- APMAP (adipocyte plasma membrane associated protein)
- ASRGL1 (asparaginase and isoaspartyl peptidase 1)
- BSPRY (B-box and SPRY domain containing)
- C5 (complement C5)
- CCL25 (C-C motif chemokine ligand 25)
- CD80 (CD80 molecule)
- CDH3 (cadherin 3)
- CEP290 (centrosomal protein 290)
- CTRB2 (chymotrypsinogen B2)
- CYP2W1 (cytochrome P450 family 2 subfamily W member 1)
- DDX31 (DEAD-box helicase 31)
- DICER1 (dicer 1, ribonuclease III)
- DNAJC9 (DnaJ heat shock protein family (Hsp40) member C9)
- EML3 (EMAP like 3)
- FAM234B (family with sequence similarity 234 member B)
- GRID2 (glutamate ionotropic receptor delta type subunit 2)
- HLA-DRA (major histocompatibility complex, class II, DR alpha)
- HSP90B1 (heat shock protein 90 beta family member 1)
- HSPA1L (heat shock protein family A (Hsp70) member 1 like)
- HSPH1 (heat shock protein family H (Hsp110) member 1)
- IFNGR1 (interferon gamma receptor 1)
- IGHM (immunoglobulin heavy constant mu)
- IL16 (interleukin 16)
- INF2 (inverted formin 2)
- ITGA4 (integrin subunit alpha 4)
- ITPR1 (inositol 1,4,5-trisphosphate receptor type 1)
- KAZN (kazrin, periplakin interacting protein)
- KCNQ2 (potassium voltage-gated channel subfamily Q member 2)
- LIN7A (lin-7 cell polarity scaffold A)
- MELK (maternal embryonic leucine zipper kinase)
- MLLT11 (MLLT11 transcription factor 7 cofactor)
- MNAT1 (MNAT1 component of CDK activating kinase)
- MVB12B (multivesicular body subunit 12B)
- NPRL3 (NPR3 like, GATOR1 complex subunit)
- PSMB10 (proteasome 20S subunit beta 10)
- PTK2B (protein tyrosine kinase 2 beta)
- SLC27A3 (solute carrier family 27 member 3)
- SNCA (synuclein alpha)
- STIMATE (STIM activating enhancer)
- TMEM230 (transmembrane protein 230)
- TOX4 (TOX high mobility group box family member 4)
- TRIM13 (tripartite motif containing 13)
- UBE2C (ubiquitin conjugating enzyme E2 C)
- VAMP4 (vesicle associated membrane protein 4)
- VEGFA (vascular endothelial growth factor A)
- ZNF586 (zinc finger protein 586)
- ZNF783 (zinc finger protein 783)
- ZNF79 (zinc finger protein 79)
- ZNHIT2 (zinc finger HIT-type containing 2)
- ZNHIT6 (zinc finger HIT-type containing 6)

Down-regulated or lower (31):
AIMP2, ALOX5AP, AMDHD2, ARHGAP33, ASMT, ASPH, CAPN1, CDK10, CEP85, COX7C, CPA2, DEPDC5, DRD1, ECEL1, FGFR3, FOXG1, FZD7, HBB, IDH3A, IFT81, P2RY14, P2RY2, PPP2R5D, PPP4C, PYY,
RBCK1, RSU1, TMEM267, WNT7A, WSB2, XBP1
